Gene set: CA-48-JF51_0.1uM
Species: Homo sapiens
Database: Harmonizome dataset NIBR DRUG-seq U2OS MoA Box Gene Expression Profiles
Description: Dose=0.1uM, 2-Hexynyladenosine, Adenosine A2A Agonists;Adenosine A3 Agonists targeting ADORA2A, ADORA3 (Novartis, 10020580)
Link: https://pubchem.ncbi.nlm.nih.gov/compound/10020580
Set type: drug perturbation
Association: gene-drug perturbation associations by differential expression of gene following drug perturbation
Measurement: gene expression by RNA-seq

Increased expression (13):
- PPDPF (pancreatic progenitor cell differentiation and proliferation factor)
- BUD31 (BUD31 spliceosome associated protein)
- AHCYL1 (adenosylhomocysteinase like 1)
- VAPA (VAMP associated protein A)
- TAGLN3 (transgelin 3)
- HSP90AB1 (heat shock protein 90 alpha family class B member 1)
- DTYMK (deoxythymidylate kinase)
- NOC4L (nucleolar complex associated 4 homolog)
- MYL6 (myosin light chain 6)
- COPZ1 (coat protein complex I subunit zeta 1)
- PGP (phosphoglycolate phosphatase)
- GNA11 (G protein subunit alpha 11)
- RHOG (ras homolog family member G)

Decreased expression (16):
PLPP5, YY1AP1, USP47, MRPL35, RPS12, RAVER2, SERF2, MAGEA3, NIF3L1, OGFRL1, SMAD2, HOXC9, ATP6AP1, DNTTIP1, VIM, FBXO28
